Organism: Homo sapiens
Source: Enrichr library LINCS L1000 Chem Pert
Set type: genes differentially expressed after treatment with a drug or compound
Resource: https://clue.io/

Up-regulated or higher (34):
- ADCY1 (adenylate cyclase 1)
- BPHL (biphenyl hydrolase like)
- CDC42SE1 (CDC42 small effector 1)
- CLEC11A (C-type lectin domain containing 11A)
- FAH (fumarylacetoacetate hydrolase)
- FBLN1 (fibulin 1)
- GDF15 (growth differentiation factor 15)
- GNB5 (G protein subunit beta 5)
- GREM1 (gremlin 1, DAN family BMP antagonist)
- HOXA5 (homeobox A5)
- HOXB2 (homeobox B2)
- HOXB6 (homeobox B6)
- HOXB7 (homeobox B7)
- ID2 (inhibitor of DNA binding 2)
- IGF2BP3 (insulin like growth factor 2 mRNA binding protein 3)
- IRS2 (insulin receptor substrate 2)
- LACTB2 (lactamase beta 2)
- LPAR1 (lysophosphatidic acid receptor 1)
- LXN (latexin)
- MAP3K5 (mitogen-activated protein kinase kinase kinase 5)
- MBOAT7 (membrane bound acylglycerophosphatidylinositol O-acyltransferase MBOAT7)
- MINDY1 (MINDY lysine 48 deubiquitinase 1)
- NR4A2 (nuclear receptor subfamily 4 group A member 2)
- OPHN1 (oligophrenin 1)
- QDPR (quinoid dihydropteridine reductase)
- RAB13 (RAB13, member RAS oncogene family)
- RAC2 (Rac family small GTPase 2)
- RGCC (regulator of cell cycle)
- SCD5 (stearoyl-CoA desaturase 5)
- SLC2A3 (solute carrier family 2 member 3)
- SPATA20 (spermatogenesis associated 20)
- SPON1 (spondin 1)
- TBX3 (T-box transcription factor 3)
- VCAN (versican)

Down-regulated or lower (74):
ACTG2 AK4 AQP1 BNIP3 CA12 CA4 CAV1 CCDC47 CCL2 CD93 CFLAR CLIC3 CLU CSF2RB CTNND1 CTSC CX3CL1 CXCL9 CYP51A1 DHCR24 DHCR7 EDN1 EFEMP1 EGF EGLN3
EIF4G1 ENPP2 ERG28 FDFT1 FILIP1L GALNT3 GBP1 GPX3 GZMB HK2 HMGCR HMGCS1 HSPB8 IFI27 IGFBP3 IL32 INSIG1 KLF5 KRT14 LGMN LTF MGP MSMO1 MYL9 NFKBIA
OXSR1 PLN PTGER4 RGS5 S100A9 SCD SERPINE1 SFRP1 SLC16A3 SLC2A1 SLC39A14 SPAG4 SPARCL1 SPOCK1 SQLE STC1 TACSTD2 TFAP2B THY1 TNS1 UAP1 VCAM1 VDAC1 VWF

Set: LJP007 HA1E 24H-AT7867-3.33
